Gene list: CPC004 VCAP 24H-trichostatin a-10.0
Species: Homo sapiens
Database: Enrichr library LINCS L1000 Chem Pert
Set type: genes differentially expressed after treatment with a drug or compound
Resource: https://clue.io/

Up-regulated or higher (103):
ACAT2 ACKR1 ADH5 ANKRD12 ANP32A APOE ARID1A ARPP19 ATP5MJ B3GALT4 BAG4 BAHCC1 BAZ2A BFAR BMP1 BZW1 CACNB2 CDK17 CDV3 CHMP6 CNMD CYP2D6 CYP3A43 DCAF8 DEFB1
DERA DOCK6 DYRK1B EDA2R EGF EI24 ERC2 FAM13B FAM234B FKBP1A FN1 FSHB GDF10 GLI2 HCG4B HDC IFNA2 ISL1 LAMB4 LIMCH1 LOX LSM14A MELK MTMR8 NOLC1
NOTCH1 NPEPL1 NQO2 OPRM1 OTUB1 PLSCR2 PLVAP PLXDC1 PLXNA1 PLXNB1 PODXL POLR3F POP5 PTK2B REEP4 RETREG2 RFC5 RFPL2 RFX1 RGS5 RIMS2 RNASEH2A RPA1 RPL18 RPL31
RREB1 SEC22B SERPINB3 SIKE1 SLC22A1 SLC26A1 SLC29A1 SLC30A10 SLC35E2A SLC38A6 SLC38A7 SLC3A2 SNAPC3 SOX11 SPAG7 SPN SPPL2B SQLE SRC SRPK3 SSTR3 TFDP1 TMEM80 TMEM97 TMT1A
WWC2 ZNF443 ZNF586

Down-regulated or lower (65):
- CNOT6 (CCR4-NOT transcription complex subunit 6)
- KCNK15 (potassium two pore domain channel subfamily K member 15)
- KNG1 (kininogen 1)
- CRIPT (CXXC repeat containing interactor of PDZ3 domain)
- BEX4 (brain expressed X-linked 4)
- SPTAN1 (spectrin alpha, non-erythrocytic 1)
- CAD (carbamoyl-phosphate synthetase 2, aspartate transcarbamylase, and dihydroorotase)
- COLQ (collagen like tail subunit of asymmetric acetylcholinesterase)
- APAF1 (apoptotic peptidase activating factor 1)
- MTCL1 (microtubule crosslinking factor 1)
- IDS (iduronate 2-sulfatase)
- ENOPH1 (enolase-phosphatase 1)
- YRDC (yrdC N6-threonylcarbamoyltransferase domain containing)
- OLFML2B (olfactomedin like 2B)
- ATP8B2 (ATPase phospholipid transporting 8B2)
- IGF2BP2 (insulin like growth factor 2 mRNA binding protein 2)
- RASGRP2 (RAS guanyl releasing protein 2)
- MYL9 (myosin light chain 9)
- RTN3 (reticulon 3)
- BAD (BCL2 associated agonist of cell death)
- NRP1 (neuropilin 1)
- AKT1 (AKT serine/threonine kinase 1)
- DICER1 (dicer 1, ribonuclease III)
- TIMM17B (translocase of inner mitochondrial membrane 17B)
- DIAPH1 (diaphanous related formin 1)
- LHX1 (LIM homeobox 1)
- ERLIN1 (ER lipid raft associated 1)
- CYP2A7P1 (cytochrome P450 family 2 subfamily A member 7 pseudogene 1)
- AOX1 (aldehyde oxidase 1)
- FBXO11 (F-box protein 11)
- CDKN2D (cyclin dependent kinase inhibitor 2D)
- SMNDC1 (survival motor neuron domain containing 1)
- SEL1L3 (SEL1L family member 3)
- BICD2 (BICD cargo adaptor 2)
- HLA-DMB (major histocompatibility complex, class II, DM beta)
- MOG (myelin oligodendrocyte glycoprotein)
- UQCRFS1 (ubiquinol-cytochrome c reductase, Rieske iron-sulfur polypeptide 1)
- SLC25A46 (solute carrier family 25 member 46)
- PIK3C2B (phosphatidylinositol-4-phosphate 3-kinase catalytic subunit type 2 beta)
- CETN3 (centrin 3)
- ACTL7A (actin like 7A)
- TXNRD1 (thioredoxin reductase 1)
- DCAF6 (DDB1 and CUL4 associated factor 6)
- ACTB (actin beta)
- GYS1 (glycogen synthase 1)
- CLN3 (CLN3 lysosomal/endosomal transmembrane protein, battenin)
- BMAL1 (basic helix-loop-helix ARNT like 1)
- NAV2 (neuron navigator 2)
- ATP5MG (ATP synthase membrane subunit g)
- TRAPPC6A (trafficking protein particle complex subunit 6A)
- SRC (SRC proto-oncogene, non-receptor tyrosine kinase)
- ACSL5 (acyl-CoA synthetase long chain family member 5)
- ID2 (inhibitor of DNA binding 2)
- CBX8 (chromobox 8)
- ARL4C (ARF like GTPase 4C)
- ADGRE5 (adhesion G protein-coupled receptor E5)
- ART3 (ADP-ribosyltransferase 3 (inactive))
- LILRB3 (leukocyte immunoglobulin like receptor B3)
- ATP2A3 (ATPase sarcoplasmic/endoplasmic reticulum Ca2+ transporting 3)
- HR44
- EAF2 (ELL associated factor 2)
- GLOD4 (glyoxalase domain containing 4)
- GPR161 (G protein-coupled receptor 161)
- ME2 (malic enzyme 2)
- MYC (MYC proto-oncogene, bHLH transcription factor)
